# doxazosin-3024

Organism: Homo sapiens
Source: Harmonizome dataset CMAP Signatures of Differentially Expressed Genes for Small Molecules
Set type: small molecule perturbation
Association: gene-small molecule associations by differential expression of gene following small molecule perturbation
Measurement: gene expression by microarray

Increased expression (98):
- KLF12 (KLF transcription factor 12)
- KLHL35 (kelch like family member 35)
- OSBPL10 (oxysterol binding protein like 10)
- DOC2B (double C2 domain beta)
- LAMA5 (laminin subunit alpha 5)
- LOC730101 (uncharacterized LOC730101)
- CCSER2 (coiled-coil serine rich protein 2)
- TNFAIP2 (TNF alpha induced protein 2)
- TRPC1 (transient receptor potential cation channel subfamily C member 1)
- LILRA2 (leukocyte immunoglobulin like receptor A2)
- NFATC1 (nuclear factor of activated T cells 1)
- KCNMB2 (potassium calcium-activated channel subfamily M regulatory beta subunit 2)
- RELN (reelin)
- ZNF276 (zinc finger protein 276)
- A4GALT (alpha 1,4-galactosyltransferase (P1PK blood group))
- CREM (cAMP responsive element modulator)
- DNASE2 (deoxyribonuclease 2, lysosomal)
- VAV2 (vav guanine nucleotide exchange factor 2)
- KIR3DX1 (killer cell immunoglobulin like receptor, three Ig domains X1 (pseudogene))
- RECQL5 (RecQ like helicase 5)
- TIMP2 (TIMP metallopeptidase inhibitor 2)
- ZNF639 (zinc finger protein 639)
- CD84 (CD84 molecule)
- PGBD5 (piggyBac transposable element derived 5)
- DNMBP (dynamin binding protein)
- NR2F2 (nuclear receptor subfamily 2 group F member 2)
- SPPL2B (signal peptide peptidase like 2B)
- KIAA0040 (KIAA0040)
- ADAM22 (ADAM metallopeptidase domain 22)
- DDX3Y (DEAD-box helicase 3 Y-linked)
- LRRC36 (leucine rich repeat containing 36)
- FLT1 (fms related receptor tyrosine kinase 1)
- CCDC85B (coiled-coil domain containing 85B)
- SP4 (Sp4 transcription factor)
- IRS4 (insulin receptor substrate 4)
- TRAF1 (TNF receptor associated factor 1)
- ABHD6 (abhydrolase domain containing 6, acylglycerol lipase)
- TXNRD3 (thioredoxin reductase 3)
- PDE1C (phosphodiesterase 1C)
- ARAP1 (ArfGAP with RhoGAP domain, ankyrin repeat and PH domain 1)
- IL12RB2 (interleukin 12 receptor subunit beta 2)
- PIGR (polymeric immunoglobulin receptor)
- CR1 (complement C3b/C4b receptor 1 (Knops blood group))
- SEC14L4 (SEC14 like lipid binding 4)
- RHOH (ras homolog family member H)
- OPRL1 (opioid related nociceptin receptor 1)
- FGD1 (FYVE, RhoGEF and PH domain containing 1)
- LIG3 (DNA ligase 3)
- NRP1 (neuropilin 1)
- IZUMO4 (IZUMO family member 4)
- FOSB (FosB proto-oncogene, AP-1 transcription factor subunit)
- GAS2 (growth arrest specific 2)
- RPS4Y1 (ribosomal protein S4 Y-linked 1)
- TCP10L3 (t-complex 10 like 3 (pseudogene))
- LAMC3 (laminin subunit gamma 3)
- GK3 (glycerol kinase 3)
- INF2 (inverted formin 2)
- EPHA4 (EPH receptor A4)
- RGS5 (regulator of G protein signaling 5)
- USP29 (ubiquitin specific peptidase 29)
- CFAP410 (cilia and flagella associated protein 410)
- TRIM29 (tripartite motif containing 29)
- TDRD12 (tudor domain containing 12)
- ARHGEF16 (Rho guanine nucleotide exchange factor 16)
- ALDH1L1 (aldehyde dehydrogenase 1 family member L1)
- MISP (mitotic spindle positioning)
- DUSP4 (dual specificity phosphatase 4)
- ITIH3 (inter-alpha-trypsin inhibitor heavy chain 3)
- PBX2 (PBX homeobox 2)
- EMP1 (epithelial membrane protein 1)
- INA (internexin neuronal intermediate filament protein alpha)
- IFI6 (interferon alpha inducible protein 6)
- PFKFB4 (6-phosphofructo-2-kinase/fructose-2,6-biphosphatase 4)
- CLDN9 (claudin 9)
- H4C2 (H4 clustered histone 2)
- ICAM1 (intercellular adhesion molecule 1)
- GPRC5C (G protein-coupled receptor class C group 5 member C)
- CRAT (carnitine O-acetyltransferase)
- SAFB (scaffold attachment factor B)
- C19orf73 (chromosome 19 open reading frame 73)
- ICAM5 (intercellular adhesion molecule 5)
- NR2E3 (nuclear receptor subfamily 2 group E member 3)
- SARM1 (sterile alpha and TIR motif containing 1)
- UNC119 (unc-119 lipid binding chaperone)
- LILRA6 (leukocyte immunoglobulin like receptor A6)
- GRK2 (G protein-coupled receptor kinase 2)
- SPTBN4 (spectrin beta, non-erythrocytic 4)
- MPP3 (MAGUK p55 scaffold protein 3)
- RSPH14 (radial spoke head 14 homolog)
- RIPPLY3 (ripply transcriptional repressor 3)
- CDCP1 (CUB domain containing protein 1)
- SLCO2A1 (solute carrier organic anion transporter family member 2A1)
- FMO6P (flavin containing dimethylaniline monoxygenase 6, pseudogene)
- AGFG2 (ArfGAP with FG repeats 2)
- CLDN17 (claudin 17)
- CIDEC (cell death inducing DFFA like effector c)
- CACNA2D2 (calcium voltage-gated channel auxiliary subunit alpha2delta 2)
- TAS2R16 (taste 2 receptor member 16)

Decreased expression (95):
ABCC6 ACP3 ADTRP ANKZF1 ARMCX4 ASPSCR1 BACE1 BBC3 BRIP1 BRIX1 CASS4 CDR2 CDR2L CILK1 CLTCL1 CROT CRTAP DCAF17 DEFB1 DNAAF2 DNAJC28 DSPP DZANK1 ELOA2 FAM120C
FAM204A FKBP5 FLJ21369 FLT4 GPR27 H2AC13 H2BC15 H3C2 HAMP IL12RB1 IL2 ITGA2 KLHL26 KYAT1 LIME1 LMNB1 LSM14B LY75 MANSC1 MAP3K1 MAP3K20 MBTD1 MRNIP MRPS18C MRPS27
MTSS2 N4BP2L2-IT2 NCKAP1L NDE1 NTSR1 ODF2 OR2F1 PDE6C PLAT PLTP PMFBP1 POMGNT1 PRSS12 PRSS53 QTRT1 RAB13 RCAN3 RFTN1 RHOBTB1 RIGI SENP7 SIL1 SLC25A23 SLC2A6 SOX12
SPACA9 SPATA1 SPTLC3 ST8SIA4 ST8SIA5 TIAM2 TICAM1 TMEM212 TMEM38B TRAIP TRAPPC14 TRDMT1 TRMT9B UPK3A ZBTB3 ZNF286A ZNF37BP ZNF529 ZNF668 ZNF76
